Organism: Homo sapiens
Source: Harmonizome dataset LINCS L1000 CMAP CRISPR Knockout Consensus Signatures
Set type: gene perturbation
Association: gene-gene associations by differential expression of gene A following perturbation of gene B
Measurement: gene expression by L1000 assay

Increased expression (250):
PAK1, BST2, MT1G, SPOCK1, CTSZ, H1-0, MT1E, SPINT2, CHGB, LGALS3BP, MT1F, RRS1, IFI6, IFIT1, MT1H, IFI27, MT1HL1, RELB, LGALS3, AKAP8L, PEG10, PSD3, KRT18, PTK2, PEG3,
CTSB, RNF128, PPFIBP2, COL9A3, ACAT2, PEBP1, ISG15, PCP4, TCL1A, CRIP1, SPATS2L, C2CD5, CLASRP, HMGA1, FST, BLNK, MB, MAL, NOP56, MBOAT7, EPS8, KRT19, PLAAT3, STK39, CFB,
BCAT2, ARG2, EIF2S3, SCNN1A, AOC1, ERP29, MGP, ADD3, TP53, NEAT1, DLST, H1-10, TRIM22, ASRGL1, GNAS, ATF4, ARHGEF2, TPM2, RRBP1, GUCY2C, SLC7A8, CCN2, KCTD14, CST3, CALB2,
ACD, ITGA6, HOXB6, CREB3L1, ZNF91, INHBA, NEFH, DHRS2, MT2A, INSR, BRD4, VSNL1, SGCE, ZBED2, TNIP1, SP100, POSTN, KCNJ16, FARP1, MX1, CIAO3, AKAP1, EPS8L2, HIRA, PRNP,
OAS2, EFR3A, TENT5A, CALB1, PNMA8A, SMARCB1, HHEX, GRK5, PDIA3, ERAP2, DDR2, UCP2, CDC45, EML2, HLA-B, UBA7, PPM1H, TRIM28, CSPP1, PDE8B, MSRA, FOSB, CD9, OAS1, BHLHE41,
PSMD9, UBE2J1, SF3A2, AHCY, CD81, IGFBP5, GAB2, IFITM1, CACNA2D2, ANP32B, SNRNP70, AFP, NQO1, GSTP1, TBX3, OAT, SH3TC1, DLK1, EIF5B, KLF6, ACTN4, PTPN18, CCK, TBC1D1, TCEA1,
U2AF1, SLC16A5, MNAT1, MZT2A, RETREG1, ZMIZ1, IL17RB, SLC67A1, DNAJC12, TALDO1, SOX9, ERCC1, VPS51, COL6A1, CORO1B, CA9, BCL2L2, BMP2, HOXC6, CHN2, OLFM4, LGR5, LZTS3, HACD1, PPIG,
IGFBP2, SNAP25, DCBLD2, NT5E, BOP1, ZNF580, ITPA, RIGI, DDX10, SYNJ2, IFRD2, FOS, NDC80, EIF6, NR2F6, PIP5K1B, IL6ST, NRXN3, TIMP1, HNRNPM, SDC2, NBEA, ABHD14A, PCNA, TG,
CDC42, ADCY1, PCDH9, GNA11, MAGED2, ADGRG1, POU2AF1, HERC6, MYL6B, ALOX5, RNPS1, SV2A, ESD, NARS2, BTF3P11, CEBPG, KCNE4, CLPTM1, TSPAN7, HNRNPA0, FGFR1, GAS6, RBBP8, CXCL1, SORL1,
GOT1, PGGHG, SAV1, TMEM243, MLF2, IFIT3, NIPAL3, TENM1, IMPDH2, VIL1, SLC39A4, LIMA1, CACNA1A, ETS1, ST14, ASNS, PTN, BDNF, MYB, CA12, PRKCZ, ARID4A, FKBP5, LRRFIP1, SIRT3

Decreased expression (249):
S100A8 HOPX S100A9 CEACAM6 SLPI NAMPT ADH1B ELOVL5 HMGCS1 CALML5 CYB5A CYP1B1 FABP4 SRD5A1 NOTCH2NLA S100A7 CSTA HSPA2 REEP1 GSTA4 PERP RAB9A TSC22D2 STK10 TMEM45A
PTGER4 PIP4K2A SLC26A2 CHI3L1 EGR3 ACSL1 HSPB8 DNAJB9 EGR2 LPCAT1 FNBP1 CEACAM5 CD14 GPM6B MAFB RDX CLCA2 HPGD ADCY7 CHST15 IER5 BEX3 RUNX3 GPR137B ASXL2
GREM1 VSIG4 TSPAN13 LCP1 GZMA SAR1B PIP SERPINB3 PSMD10 GABARAPL2 FIS1 KMO SYNM TYROBP TDO2 CLEC2B SERPINB4 DUSP2 DAPK1 NKG7 ITM2A TMED5 REXO2 ACOT9 MSMO1
QKI DNAJA3 S100A2 TBX2 DLD SLC39A8 USP7 TFAP2C PON3 UGT2B15 ZC3HAV1 CD300A SRGN TMEM165 RREB1 CST7 CDO1 RPL10 CASP10 CSF2RB XCL1 ACKR3 RNASE1 CD163 GSDMB
RNF11 ACLY SPRY1 AQP3 LYPD3 NR4A2 FCGR2A ITGAM PTPRZ1 GIMAP6 MAGEA3 PGF GRB7 PAPSS2 YTHDF1 LDB2 SERPING1 MS4A4A PLEK NFATC3 VAMP7 MREG IL2RB CFH AQP9
C1orf56 CLEC7A AQP1 HSD17B6 ITGB2 RGS1 POLR2B GTF2H2B CLIC3 GAL GZMH TTC9 LY6D SIK1 RAPSN C1QA NDUFB3 SIKE1 GUCY1A1 RTN1 FCER1A THBS1 HBP1 PSMC2 VAMP5
GEM CAV1 HIPK1 GBA1LP KLRF1 CFHR2 PLS1 PRF1 EHHADH PDHX LAMA4 NOP10 HPR TIMM8B LYVE1 UBE4A FAM8A1 CREB1 BCHE HIGD1A DCUN1D4 NDNF ARG1 PPL FADS1
MOXD1 RPA3 HPF1 LONP2 UBR2 GPR65 COLEC12 MN1 ZNF274 DYNLT1 KYNU ACOT13 ADARB1 S100A12 LORICRIN SLC1A3 UXT KLRD1 SFN CLDN4 GIMAP5 CD36 SKP2 PPP1R1A MCUB
ABCA8 PRKD3 ID4 LRBA SEC14L1 AADAC JARID2 ZNF217 OPN3 NOTCH2 MCL1 TGM2 PRKAG2 GTF2B FGL2 ADH5 C1QB SOX11 PIN1 ABCD3 TMEM14B BLVRB CCL4 ADAT1 ENPP4
KRT6A C4BPA SC5D SLURP1 TSEN2 CLCN3 PPA2 NPY1R CD48 ATXN7 KRT16 TAGLN2 DSG1 PFKFB3 ZBTB20 NELL1 DUSP11 LEPR PON1 ZNHIT1 GUK1 KRT10 MPHOSPH6 FTH1

Gene set: WAS
Wiskott-Aldrich syndrome. The Wiskott-Aldrich syndrome (WAS) family of proteins share similar domain structure, and are involved in transduction of signals from receptors on the cell surface to the actin cytoskeleton. The presence of a number of different motifs suggests that they are regulated by a number of different stimuli, and interact with multiple proteins. Recent studies have demonstrated that these proteins, directly or indirectly, associate with the small GTPase, Cdc42, known to regulate formation of actin filaments, and the cytoskeletal organizing complex, Arp2/3. Wiskott-Aldrich syndrome is a rare, inherited, X-linked, recessive disease characterized by immune dysregulation and microthrombocytopenia, and is caused by mutations in the WAS gene. The WAS gene product is a cytoplasmic protein, expressed exclusively in hematopoietic cells, which show signalling and cytoskeletal abnormalities in WAS patients. A transcript variant arising as a result of alternative promoter usage, and containing a different 5' UTR sequence, has been described, however, its full-length nature is not known. [provided by RefSeq, Jul 2008] (NCBI Entrez Gene Database, 7454)
Link: https://ncbi.nlm.nih.gov/gene/7454
